Organism: Homo sapiens
Source: CM4AI KOLF21J CRISPRi Gene Perturbation Atlas, Harmonizome

Up-regulated genes (234):
A2M, ABCA10, ABLIM3, ACKR1, ACOX2, ACSM5, ACTL10, ADAD2, AGTRAP, AKR7L, AQP6, AQP8, ARL13A, ASB15, ASCL3, ASGR2, ATPAF2, AWAT1, B3GNT6, BCCIP, BCKDHA, BEAN1, BIRC3, BPIFC, BSX,
BTBD19, BTNL3, C17orf113, C1orf105, C1orf162, C20orf204, C5AR2, C5orf52, CA5A, CACNA2D1, CALM3, CALR3, CAMKK1, CCDC187, CCDC198, CCR6, CD5, CDCP2, CDK5R1, CDK9, CDON, CELA2A, CELA2B, CFAP107, CFB,
CHADL, CHI3L1, CIMAP2, CLCNKB, CLNK, CLSTN2, COX8C, COXFA4L2, CPNE6, CRHBP, CST11, CXCL13, CXCR6, DEFB109B, DLX3, DMRTC1B, DRD2, EDAR, EDDM3B, EPC2, ERVW-1, FAM81B, FBXO17, FBXO6, FCGR2B,
FGFBP1, FHIT, FKBP1C, FPR2, FRMPD1, FSHR, G6PC1, GAGE10, GAL3ST1, GBP4, GDF6, GDPD3, GIPC3, GJB5, GJC2, GNAT2, GOLGA8M, GPBAR1, GPR45, GPR75, GRID2, GRK1, GRM1, GSDMB, GYPB,
H4C12, HAPSTR1, HCK, HCRTR2, HEXB, HINT2, HK3, HNF1B, HNF4A, IFIT1, IFNLR1, IL23R, INPP1, IRF8, IRX1, ITK, ITPKA, KCNMB1, KCNN4, KHDC3L, KIF4A, KMO, KY, LCN12, LHX4,
LIMS4, LMNA, LMOD3, LOC124902436, LOC124903372, LRRC4C, LTBP2, LY6S, MAB21L1, MAGEA9B, MEPE, MOV10L1, MPRIP, MTNR1B, MVB12A, NFILZ, NIM1K, NKPD1, NLGN2, NMUR2, NOL7, NOTCH2NLB, NOX1, NPAS4, NR1I3,
NUDT16L1, NXF2B, NXNL1, ODF1, OR1A1, OR2AT4, OR2I1, OR3A1, OR9H1, OSTN, OTC, OXGR1, P2RX6, PADI2, PDCL, PDE1B, PGA5, PHF19, PIRT, PLXDC2, PNMA5, PRKD1, PRKG1, PROC, PRSS38,
PSD2, PTCHD1, PTH, PTPRH, RAB11FIP4, RALGPS2, RHOXF2, RNASE11, ROPN1B, ROPN1L, RTN4RL1, RTP4, SCEL, SH2D1B, SH2D7, SHE, SHLD2, SHMT2, SLC17A1, SLC25A43, SLC38A2, SLC5A9, SMCO3, SMPD1, SMR3B,
SPAAR, SPACA5, SPATA9, SPATS1, SPDYC, SPINK14, SPRY4, SRRM2, SSX3, ST18, SYNGR4, TBC1D24, TBC1D5, TCHH, TDRD6, TEKT2, TEX53, TLCD5, TLL2, TLR7, TLR8, TMCC2, TNFRSF13B, TRIM32, TRPC5OS,
UGT1A8, VSTM2L, VSX1, ZBED11, ZBTB16, ZG16B, ZNF534, ZNF605, ZNF728

Silenced gene: TBX2
